Gene list: Azithromycin (hydrate)_HS-578T
Species: Homo sapiens
Database: Harmonizome dataset Tahoe Therapeutics Tahoe 100M Perturbation Atlas
Description: Azithromycin (hydrate) perturbation in HS-578T cell line (Tahoe Therapeutics)
Set type: drug perturbation
Association: gene-drug perturbation associations by differential expression of gene following drug perturbation
Measurement: gene expression by RNA-seq

Increased expression (100):
- IGFBP3 (insulin like growth factor binding protein 3)
- MT2A (metallothionein 2A)
- PLOD2 (procollagen-lysine,2-oxoglutarate 5-dioxygenase 2)
- GAPDH (glyceraldehyde-3-phosphate dehydrogenase)
- ITGA2 (integrin subunit alpha 2)
- VEGFA (vascular endothelial growth factor A)
- HSP90AB1 (heat shock protein 90 alpha family class B member 1)
- STC1 (stanniocalcin 1)
- WWTR1 (WW domain containing transcription regulator 1)
- VMP1 (vacuole membrane protein 1)
- ASPH (aspartate beta-hydroxylase)
- RPS6 (ribosomal protein S6)
- DCBLD2 (discoidin, CUB and LCCL domain containing 2)
- IGFBP7 (insulin like growth factor binding protein 7)
- RPS2 (ribosomal protein S2)
- RPS8 (ribosomal protein S8)
- AKAP12 (A-kinase anchoring protein 12)
- ZBTB38 (zinc finger and BTB domain containing 38)
- MAP4K4 (mitogen-activated protein kinase kinase kinase kinase 4)
- RPS12 (ribosomal protein S12)
- MSN (moesin)
- IFI6 (interferon alpha inducible protein 6)
- B2M (beta-2-microglobulin)
- ENO1 (enolase 1)
- ECE1 (endothelin converting enzyme 1)
- ERRFI1 (ERBB receptor feedback inhibitor 1)
- RND3 (Rho family GTPase 3)
- CLU (clusterin)
- BNIP3 (BCL2 interacting protein 3)
- CLMP (CXADR like cell adhesion molecule)
- NPM1 (nucleophosmin 1)
- NFE2L1 (NFE2 like bZIP transcription factor 1)
- EFNA5 (ephrin A5)
- TM4SF1 (transmembrane 4 L six family member 1)
- RASA2 (RAS p21 protein activator 2)
- PPFIBP1 (PPFIB scaffold protein 1)
- LIMS1 (LIM zinc finger domain containing 1)
- FOSL1 (FOS like 1, AP-1 transcription factor subunit)
- S100A9 (S100 calcium binding protein A9)
- SIPA1L3 (signal induced proliferation associated 1 like 3)
- CTNNA1 (catenin alpha 1)
- RPL11 (ribosomal protein L11)
- ANXA5 (annexin A5)
- PRRC2C (proline rich coiled-coil 2C)
- ZEB1 (zinc finger E-box binding homeobox 1)
- UACA (uveal autoantigen with coiled-coil domains and ankyrin repeats)
- TMEM158 (transmembrane protein 158)
- PALM2AKAP2 (PALM2 and AKAP2 fusion)
- RPL26 (ribosomal protein L26)
- ALCAM (activated leukocyte cell adhesion molecule)
- HSP90B1 (heat shock protein 90 beta family member 1)
- ITGB1 (integrin subunit beta 1)
- HMGA2 (high mobility group AT-hook 2)
- MAGI2 (membrane associated guanylate kinase, WW and PDZ domain containing 2)
- KTN1 (kinectin 1)
- HAS2 (hyaluronan synthase 2)
- CALM2 (calmodulin 2)
- RPLP2 (ribosomal protein lateral stalk subunit P2)
- HSP90AA1 (heat shock protein 90 alpha family class A member 1)
- ANKRD12 (ankyrin repeat domain 12)
- HNRNPU (heterogeneous nuclear ribonucleoprotein U)
- RPL21 (ribosomal protein L21)
- HDAC9 (histone deacetylase 9)
- DSPP (dentin sialophosphoprotein)
- NHS (NHS actin remodeling regulator)
- P4HB (prolyl 4-hydroxylase subunit beta)
- PTPN14 (protein tyrosine phosphatase non-receptor type 14)
- ELL2 (elongation factor for RNA polymerase II 2)
- IRAK2 (interleukin 1 receptor associated kinase 2)
- MYO10 (myosin X)
- RABGEF1 (RAB guanine nucleotide exchange factor 1)
- LGALS1 (galectin 1)
- BRD2 (bromodomain containing 2)
- FBXL13 (F-box and leucine rich repeat protein 13)
- AKAP9 (A-kinase anchoring protein 9)
- RPS3 (ribosomal protein S3)
- RPL23 (ribosomal protein L23)
- RPL17-C18orf32 (RPL17-C18orf32 readthrough)
- DOCK5 (dedicator of cytokinesis 5)
- WAC (WW domain containing adaptor with coiled-coil)
- BPTF (bromodomain PHD finger transcription factor)
- NFAT5 (nuclear factor of activated T cells 5)
- RPS19 (ribosomal protein S19)
- BTG1 (BTG anti-proliferation factor 1)
- LAMB1 (laminin subunit beta 1)
- TMF1 (TATA element modulatory factor 1)
- IL6 (interleukin 6)
- DUSP6 (dual specificity phosphatase 6)
- S100A10 (S100 calcium binding protein A10)
- PARD3 (par-3 family cell polarity regulator)
- RACK1 (receptor for activated C kinase 1)
- H1-4 (H1.4 linker histone, cluster member)
- RPL37A (ribosomal protein L37a)
- MACF1 (microtubule actin crosslinking factor 1)
- NALF1 (NALCN channel auxiliary factor 1)
- PPP1R12A (protein phosphatase 1 regulatory subunit 12A)
- ERBIN (erbb2 interacting protein)
- TMEM165 (transmembrane protein 165)
- ITGB5 (integrin subunit beta 5)
- CSNK1A1 (casein kinase 1 alpha 1)

Decreased expression (100):
- FN1 (fibronectin 1)
- COL6A3 (collagen type VI alpha 3 chain)
- NDRG1 (N-myc downstream regulated 1)
- TIMP3 (TIMP metallopeptidase inhibitor 3)
- COL1A1 (collagen type I alpha 1 chain)
- CADM1 (cell adhesion molecule 1)
- COL1A2 (collagen type I alpha 2 chain)
- FBN1 (fibrillin 1)
- COL5A1 (collagen type V alpha 1 chain)
- F3 (coagulation factor III, tissue factor)
- LOX (lysyl oxidase)
- SLC39A14 (solute carrier family 39 member 14)
- TMSB10 (thymosin beta 10)
- DPYD (dihydropyrimidine dehydrogenase)
- KCNMA1 (potassium calcium-activated channel subfamily M alpha 1)
- HSPA5 (heat shock protein family A (Hsp70) member 5)
- LMAN1 (lectin, mannose binding 1)
- PSD3 (pleckstrin and Sec7 domain containing 3)
- UBR5 (ubiquitin protein ligase E3 component n-recognin 5)
- TRIO (trio Rho guanine nucleotide exchange factor)
- FTH1 (ferritin heavy chain 1)
- PABPC1 (poly(A) binding protein cytoplasmic 1)
- YWHAZ (tyrosine 3-monooxygenase/tryptophan 5-monooxygenase activation protein zeta)
- FLNA (filamin A)
- CD109 (CD109 molecule)
- COL6A2 (collagen type VI alpha 2 chain)
- FKBP10 (FKBP prolyl isomerase 10)
- SEMA5A (semaphorin 5A)
- CALD1 (caldesmon 1)
- SOD2 (superoxide dismutase 2)
- MYH9 (myosin heavy chain 9)
- SPARC (secreted protein acidic and cysteine rich)
- PDE10A (phosphodiesterase 10A)
- PLEC (plectin)
- TMSB4X (thymosin beta 4 X-linked)
- SERPINE1 (serpin family E member 1)
- TRPS1 (transcriptional repressor GATA binding 1)
- AHNAK (AHNAK nucleoprotein)
- AFF4 (ALF transcription elongation factor 4)
- PAPPA (pappalysin 1)
- LOC112694756 (uncharaterized LOC112694756)
- CAMTA1 (calmodulin binding transcription activator 1)
- VIM (vimentin)
- LDHA (lactate dehydrogenase A)
- ERO1A (endoplasmic reticulum oxidoreductase 1 alpha)
- COL7A1 (collagen type VII alpha 1 chain)
- PALLD (palladin, cytoskeletal associated protein)
- P4HA2 (prolyl 4-hydroxylase subunit alpha 2)
- SPAG9 (sperm associated antigen 9)
- COL5A2 (collagen type V alpha 2 chain)
- FSTL1 (follistatin like 1)
- RPL35A (ribosomal protein L35a)
- COPB2 (coat protein complex I subunit beta 2)
- HOOK2 (hook microtubule tethering protein 2)
- HDLBP (high density lipoprotein binding protein)
- PFKFB4 (6-phosphofructo-2-kinase/fructose-2,6-biphosphatase 4)
- SUPT3H (SPT3 homolog, SAGA and STAGA complex component)
- EEF2 (eukaryotic translation elongation factor 2)
- NFKBIZ (NFKB inhibitor zeta)
- COL4A2 (collagen type IV alpha 2 chain)
- STC2 (stanniocalcin 2)
- ADAMTS6 (ADAM metallopeptidase with thrombospondin type 1 motif 6)
- ICAM1 (intercellular adhesion molecule 1)
- LOXL2 (lysyl oxidase like 2)
- SPDYA (speedy/RINGO cell cycle regulator family member A)
- RAD21 (RAD21 cohesin complex component)
- COL6A1 (collagen type VI alpha 1 chain)
- PRR16 (proline rich 16)
- SPTBN1 (spectrin beta, non-erythrocytic 1)
- UBC (ubiquitin C)
- SEC61A1 (SEC61 translocon subunit alpha 1)
- POSTN (periostin)
- RBMS3 (RNA binding motif single stranded interacting protein 3)
- ABI3BP (ABI family member 3 binding protein)
- EIF4A2 (eukaryotic translation initiation factor 4A2)
- TRAM2 (translocation associated membrane protein 2)
- SLC16A1 (solute carrier family 16 member 1)
- CCDC80 (coiled-coil domain containing 80)
- ADAM9 (ADAM metallopeptidase domain 9)
- COPA (coat protein complex I subunit alpha)
- COL3A1 (collagen type III alpha 1 chain)
- HNRNPH1 (heterogeneous nuclear ribonucleoprotein H1)
- PJA2 (praja ring finger ubiquitin ligase 2)
- CLINT1 (clathrin interactor 1)
- EBF1 (EBF transcription factor 1)
- VCAN (versican)
- PRELID2 (PRELI domain containing 2)
- ACTN4 (actinin alpha 4)
- PARP14 (poly(ADP-ribose) polymerase family member 14)
- ABCA1 (ATP binding cassette subfamily A member 1)
- ADM (adrenomedullin)
- PIEZO2 (piezo type mechanosensitive ion channel component 2)
- MAML2 (mastermind like transcriptional coactivator 2)
- IARS1 (isoleucyl-tRNA synthetase 1)
- EGR1 (early growth response 1)
- MORF4L2 (mortality factor 4 like 2)
- CAVIN1 (caveolae associated protein 1)
- EHD2 (EH domain containing 2)
- CA12 (carbonic anhydrase 12)
- ITPR2 (inositol 1,4,5-trisphosphate receptor type 2)
